Modules of co-essential genes from genome-wide CRISPR screens of cancer cell lines (Wainberg and others, 2021)
Organism: Homo sapiens
Each line gives the genes, then the name.

BRD2, BRD4, GTF2H5, NELFA, NELFB, NELFCD, NELFE, TAF10, TAF11, TAF12, TAF3, TAF4, TAF5, TAF6, TAF8 -> Module 1160 (enriched for transcription factor TFIID complex)
IGSF21, KCNK1, LDLRAD2, NBL1, NPPC, RHOU, STX12, TAS1R2, UBXN10 -> Module 1161
ATP11B, CAMK2N2, CHRD, CLCN2, DGKG, DVL3, ECE2, EHHADH, FAM131A, GNB4, GPR160, HTR3D, KCNMB2, KLF7, LAMP3, MAGEF1, MAP3K13, MAP6D1, MCCC1, MFSD1, MUC20, NPHP3, PHC3, PLD1, RTP2, SAMD7, SCHIP1, SELT, SERPINI1, SKIL, SLC51A, SLC7A14, TCTEX1D2, THPO, TMEM207, USP13, VWA5B2, XXYLT1 -> Module 1162
AP2A2, KCNQ1, NLRP6, SIRPB2, VWA8 -> Module 1163 (enriched for low-density lipoprotein particle clearance)
FETUB, KCNS3, OR2A25, PER2, PUM2, SOX30 -> Module 1164 (enriched for miRNA binding)
ADCY6, ANKMY2, KCTD18, OR52A5, OR8G5, PRKACA -> Module 1165 (enriched for cellular response to glucagon stimulus)
AKT1, GNB2, INPPL1, KCTD5, MAPKAP1, MLST8, MTOR, PDCL, PDPK1, PIK3CA, PIK3CB, PIK3R1, RICTOR -> Module 1166 (enriched for activation of protein kinase B activity)
AVEN, DIS3L, FOCAD, HBS1L, IKZF3, KDM1A, PELO, RCOR1, SKIV2L, TTC37, ZNF217 -> Module 1167 (enriched for exonucleolytic nuclear-transcribed mRNA catabolic process involved in deadenylation-dependent decay)
CCDC91, CLEC7A, ESPN, ING4, KDM6B, KLRF2, LRRC70, QRFPR, SAR1B, TAS2R50 -> Module 1168
C12orf66, C2CD5, DDIT4, DEPDC5, FIBP, ITFG2, KIAA0195, KPTN, MIOS, NPRL2, SESN2, SZT2, TBC1D7, TSC1, TSC2, WDR24, WDR59 -> Module 1169 (enriched for cellular response to amino acid starvation)
ARL6IP1, BFAR, C17orf51, CIITA, FAM228A, HOXD13, KIAA0232, ZMYM4 -> Module 1170 (enriched for integral component of endoplasmic reticulum membrane)
JAG1, JAG2, KIAA0247, LRP10, NRARP, TCTA, TMEM127, WWP2 -> Module 1171 (enriched for negative regulation of Notch signaling pathway)
C5orf58, GXYLT1, IL20, KIAA0408, KIAA1644, MISP -> Module 1172
AES, ANKRD24, APC2, ATP8B3, C19orf10, C19orf24, C19orf26, C2CD4C, CELF5, CFD, CSNK1G2, DIRAS1, EFNA2, ELANE, FGF22, GAMT, GZMM, KISS1R, LINGO3, LPPR3, MEX3D, MIDN, MOB3A, MPND, MUM1, OAZ1, PALM, PLEKHJ1, PLIN3, PLIN4, PLK5, REEP6, RNF126, SCAMP4, SEMA6B, SGTA, TCF3, THOP1, TMEM259, TMIGD2, TNFSF14, UQCR11, ZNF554, ZNF556, ZNF77 -> Module 1173
ACOT12, EFNA5, KIAA1024L, MEGF10, PCDHB13, PCDHGB1, SEMA6A, TMEM41A -> Module 1174 (enriched for chemorepellent activity)
ARID5A, C1orf43, KCNN3, KIAA1109, PRDM6, PTCH2, SPP1, TMEM170A -> Module 1175
ATG2A, B3GNT1, BBS1, BSCL2, C11orf84, CCDC88B, CD248, CD6, CHRM1, DNAJC4, FERMT3, FKBP2, FLRT1, GPHA2, HRASLS5, KCNK4, MACROD1, MAP4K2, METTL12, MPEG1, MS4A15, MS4A4A, MS4A6E, NAALADL1, NRXN2, NUDT22, PGA3, PPP2R5B, PRDX5, PYGM, RASGRP2, RCOR2, SAC3D1, SCGB1D1, SIPA1, SLC22A11, SLC22A25, SLC22A6, SLC22A8, SLC22A9, SLC25A45, SNX15, SPDYC, TM7SF2, TMEM109, TMEM179B, TRPT1, VEGFB, ZFPL1 -> Module 1176 (enriched for inorganic anion transport)
DEFB118, ENPEP, GAL3ST4, IGF1, KIAA1522, NDST3, TRANK1 -> Module 1177
ARF6, AURKB, CEP55, CHMP2B, CIT, ECT2, IST1, KIAA1279, KIF14, PDCD6IP, UEVLD -> Module 1178 (enriched for Flemming body)
ALDH7A1, C19orf18, KIF3A, LOX, PACRG, PRR16, RFPL4AL1, SLC22A5, SLC27A6 -> Module 1179
ACACB, ALDH1L2, ANKRD13A, C12orf42, C12orf43, CCDC38, CHST11, CUX2, DAO, DTX1, ELK3, GNPTAB, KIF4B, KSR2, RASAL1, SLC17A8, SLC5A8, TCHP, WSCD2 -> Module 1180
ARMC12, C6orf1, C6orf141, C6orf226, CLPSL2, CPNE5, CRISP1, CUL7, CUL9, DEFB114, DLK2, ETV7, FBXO9, FRS3, GFRAL, GLYATL3, GNMT, GPR110, GSTA3, GUCA1A, HCRTR2, ICK, IL17A, IL17F, KIF6, KLC4, KLHL31, LRRC1, LRRC73, MDGA1, MLIP, NCR2, NCR3, NUDT3, OARD1, OPN5, PACSIN1, PAQR8, PGC, PKHD1, POLH, PPP2R5D, PRICKLE4, PRPH2, RAB23, SLC22A7, SPATS1, TAPBP, TDRD6, TFAP2D, TFEB, TJAP1, TMEM217, TMEM63B, TTBK1, UBR2, UNC5CL, USP49, VEGFA, YIPF3, ZNF318 -> Module 1181
CWC25, KDM8, KIR3DL3, NSRP1, PPIL1, SNRNP40, SPAG7 -> Module 1182 (enriched for U2-type catalytic step 2 spliceosome)
GLYAT, KIRREL3, NUCKS1, OR5B12, SOX6 -> Module 1183 (enriched for cardiac muscle cell differentiation)
FOSL1, JUN, KLF16, MNT, ZFP36L1 -> Module 1184 (enriched for transcription factor activity, RNA polymerase II proximal promoter sequence-specific DNA binding)
ASH1L, ESR1, FOXA1, GATA3, GRHL2, LDB1, LMX1B, RARA, SEPHS1, SPDEF, TFAP2A, TFAP2C, TRPS1, ZNF652 -> Module 1185 (enriched for dopaminergic neuron differentiation)
ALG9, CCND2, CHUK, DPM2, ELL2, FURIN, HERPUD1, IKBKB, IKZF3, IRF4, IRS1, MEF2C, NFKB1, POU2AF1, PRDM1, RELA, RELB, SIK3, SMAD7, TCF3, TRAF5, UBALD2, XBP1 -> Module 1186 (enriched for stress-activated MAPK cascade)
AGTRAP, ARHGEF16, C1orf86, CALML6, CHD5, CLSTN1, DVL1, ESPN, GPR157, HES2, KLHL21, LZIC, MORN1, PARK7, PER3, PHF13, PLEKHG5, PRAMEF7, PRAMEF8, RERE, SKI, SMIM1, THAP3, TNFRSF4, VAMP3, WNT4 -> Module 1187 (enriched for negative regulation of cell differentiation)
CHAT, DDX31, FILIP1L, KAT2B, KLHL35, MBL2, MTMR3 -> Module 1188
CXCL11, HDAC11, KLK14, MKRN2, OXGR1, RFTN1, SLC16A11, TTC21A -> Module 1189
ASXL3, ATF7IP, BAP1, FAM208A, FBXO22, KLK5, MORC2, MPHOSPH8, PPHLN1, SETDB1 -> Module 1190 (enriched for chromosome)
FAM83D, HMMR, KLK8, NDE1, SMURF1, TUBB4B, WDR62 -> Module 1191 (enriched for regulation of G2/M transition of mitotic cell cycle)
BUB1B, CASC5, DLGAP5, DSN1, KNTC1, MAD1L1, MAPRE1, NUSAP1, TRIP13, TTK, ZW10, ZWILCH, ZWINT -> Module 1192 (enriched for mitotic cell cycle checkpoint)
CAB39, CCM2, CDC42, FRYL, ITGB1BP1, KRIT1, MAP4K4, MESDC1, MOB4, NF2, PDCD10, PLXNA1, TAOK1 -> Module 1193 (enriched for protein serine/threonine kinase activator activity)
FEZ1, KRT13, MBD3L1, OR10S1, PATE1, PATE3, SIAE -> Module 1194
ACACB, ACADS, ALDH1L2, ANKRD13A, C12orf42, C12orf43, CCDC42B, CLIP1, DAO, DIABLO, DTX1, FAM101A, FAM109A, HIP1R, IL31, KSR2, MMAB, MPHOSPH9, NOS1, OASL, PITPNM2, PXN, RFX4, RITA1, SLC17A8, SLC5A8, TMEM120B, TMEM233, WDR66 -> Module 1195
C12orf50, CCDC150, COL6A6, KRT6C, SLFN11, TNFSF15 -> Module 1196 (enriched for extracellular matrix structural constituent conferring tensile strength)
CACNB3, CAPS2, KRT81, LECT1, OPN4, OR10P1, TBC1D24 -> Module 1197
DCAF12, KLC4, KRTAP1-1, LRP4, MUC5B, TEX29, ZNF517 -> Module 1198
ERVV-2, KRTAP10-10, MAPK10, PGAM5, ZNF471 -> Module 1199 (enriched for cellular response to organic substance)
